# CRCGN014_HEPG2_24H:F03

Organism: Homo sapiens
Source: Harmonizome dataset Carcinogenome Chemical Perturbation Carcinogenicity Signatures
Set type: small molecule perturbation
Association: gene-small molecule perturbation associations by differential expression of gene following small molecule perturbation
Measurement: gene expression by L1000 assay

budesonide 21.37 um perturbation at 24 h in HEPG2 (Carcinogenome)

Increased expression (1000):
INPP4B, RPL39L, E2F2, GNAI1, CSK, SUV39H1, ANO1, CCNA1, P4HTM, TRHR, FOXN1, MCOLN1, COL4A1, DNM1, LCN2, CACNG1, HLA-DMA, EGF, KCNC4, CBR3, EPHB2, CIAO3, FOXE3, PHKG2, TGFB3,
WDR7, ANO10, IL1B, PRAF2, DFFB, ST3GAL5, RELB, KIT, MOK, FGF16, CHRND, LOC124906280, KCNK1, SLC14A2, ZBTB44, KCNAB3, RPL3L, NEUROD2, RGL4, KCNA2, RGSL1, PHAF1, MMP26, SEMA6C, CCDC70,
CATSPERG, GRK1, GABRQ, PRKN, VWA7, PRKX, CRYGA, PCDHB1, ETV1, UCP3, IFNA6, HTR1A, CCL2, ROS1, BRS3, KRT32, TAS2R7, OPRK1, NTN1, SNAI1, OR7C2, PRDM11, PRKAG2, BEST2, WNT1,
KCNH4, EEF1AKMT4-ECE2, IKZF4, TAC4, TEF, TMEM223, PITX3, FFAR3, POU6F2, CACNG2, HTR1D, MYOG, CABP2, SPIN2A, SLC6A5, BCL2, PDE11A, TULP1, OR1A1, SOX2, GRM6, IRS4, ZNF280B, APBA1, ACKR2,
ADAM30, BRSK2, IL24, GRIK4, TRPC7, HOXC8, KCNS1, GPR50, CDKL2, OR2B6, FOXL1, CCDC57, KLHL35, KCNQ3, PDE6A, CRYBA1, FAM90A1, CACNA1E, AGRP, ADAM20, CDX4, IL36A, TRPM6, CEACAM4, FGF6,
BPHL, ZNF343, HEYL, USP19, WNT3, MELTF, EMX1, GRWD1, ETV3, GABRD, HTR1B, MC3R, SHOX, DYRK3, GPR52, LHX1, PPIL6, IBSP, FOXD2, HYDIN, AMELY, RNASE12, VPS53, NHLH1, NOX5,
GRIN2D, H4C7, MPIG6B, HTR5A, MINDY1, SYCP1, PKDREJ, GABRR2, RPGR, MAPK4, HUNK, OR10C1, GPX5, ARMCX4, DEFB126, TRPV5, NLRP1, CHRNA10, CLCN1, SPINT4, SPTLC2, TAAR2, CABP5, GBX1, DUSP13A,
CACNA1S, S1PR5, MCHR1, CMA1, CDY1, MMP27, HCRTR1, CD101, ARL4C, SKAP1, FOXH1, GCM1, PIH1D1, TBR1, GIPR, APOBEC2, KRT37, AMBN, HES2, CFAP74, CASQ1, MS4A2, FAAP20, GJA9, OR3A1,
CHMP6, DNAAF3, TREH, TEX13A, PRLH, LOC124906741, RXFP3, CASS4, ADAM7, CNGB3, AFF2, POU3F3, KRT38, AIPL1, SLC18A3, KIF26B, WRNIP1, FOXD3, LGALS12, CRX, CEP41, FN3K, CRISP1, PRDM9, TIAM1,
EDDM3A, PRDM8, NPHS1, PRKACG, B3GALT5, THRB, RCVRN, TACR3, FOS, PAX8, ST8SIA2, SEC14L4, PRAMEF13, SLC34A1, COL19A1, PDE7B, OR3A2, CAMK1G, UMOD, PAPPA, SCRT1, TBX4, ERBB4, XCR1, NPFF,
KCND3, MTNR1B, GOLGA6B, ACSM1, DGKG, PAX7, WASF3, CCDC134, GRIA4, ZNF362, WNT8B, CXCL2, CRH, MAGIX, OTUD7B, ITGB1BP2, ASIC2, SIGLEC15, P2RX6, EFNA2, RAC2, NFKB2, KLHL1, TEX13B, ADRB1,
GLRA1, CCDC177, DPF3, ZIC4, TRIM46, TSSK1B, ANGPT4, YIF1B, GPR21, ADRB3, GNG13, COQ8B, RAB40A, NOX3, TLE6, LINC02210-CRHR1, FPGT-TNNI3K, ADCY10, OR1G1, CBL, CHRM2, FSTL4, DCHS2, TFDP3, KRTAP2-3,
AMOT, TPSD1, CASR, PYCR3, APBB1, GABRA1, CEMP1, SIM1, OR12D2, SLCO5A1, SLC66A3, VEZT, OR10H3, NKX2-8, KCNA4, ADGRF1, ALX3, OR7C1, NPBWR2, NKX2-5, CHST5, SLC24A4, TCF15, OCM2, CRYBA4,
ASIC4, RSPH6A, SNCB, PLEKHH3, DNAH2, NTNG2, RFX3, HOXA10, MRLN, LIM2, BCL7B, INSL6, ZNF613, SOX21, OR5I1, KIR3DL3, CHRNA6, PPFIA2, POMT2, TRMT9B, LOXL1, MED9, ZBP1, INSL5, KRTAP5-3,
GPR162, IL5, UNC93A, AGPAT3, CARD14, OR2F2, SGCB, ACOXL, TTC21B, BRF1, VAX2, GPR25, TBX5, KNL1, MAP3K13, NEUROG3, ROM1, SCN2B, HOXD12, OR2J2, KCNE1, KIAA1614, H2AP, JAK3, CDH8,
BTNL3, RBPJL, CPLX2, KCNQ4, AMPD1, ATXN3L, NEURL1, SYNE1, BCL2L10, TRIM11, NPVF, NPHP1, HCN4, PYGO1, CACNA2D3, PBOV1, FGF22, NECTIN1, ADAMTSL2, MMP2, ELOA2, HSPB3, KAZALD1, TBX10, TRPC3,
PRRG3, GLRA2, GJD3, MAP3K10, ATP2B3, ALX4, OPRL1, MSH4, MYF5, CCIN, GFOD1, ULBP1, KIF13A, ZNF235, QPCTL, MSI1, SSTR1, KCND1, TAS2R9, CASQ2, HOXB8, MYL7, LOC100996750, PCDHA2, GUCY1A2,
OR1A2, CNTN6, GABRR1, PRKCG, NANOS3, SLC28A2, KCNK13, IFNW1, RFX1, TAS2R4, MROH7, IL12A, CCN4, FBXL8, GCNT4, CDH20, DOC2A, KLK15, CRYGC, EMILIN1, MTNR1A, OR7A10, HRH2, KCNH1, ADRA1D,
SIX6, GALNT14, CETN1, DPF1, ACTN2, GNRH2, KCNJ1, PDZD7, OVOL3, ST7L, OR11A1, DRD4, PSORS1C1, CCDC33, FGF17, TAF6L, GABRG2, ANKRD2, ADAM21, PROP1, IL17F, NOVA2, MYH15, HOXC11, OR2J3,
GRIP2, TP53AIP1, HAP1, OPN1SW, GPR68, SLC13A2, AIRE, ARR3, SHC3, HOXC13, MPL, CD1C, RASSF9, CYP2R1, LBX1, ELL, HTR3B, EDDM3B, CSF3R, LRTM1, BUB1B-PAK6, VENTX, GP6, BACE2, DUSP21,
GUCA1B, IFNA8, FGF23, OR2B2, PSPN, PRRG2, LRRC8E, LOC102725023, PLSCR2, CNGA1, MTA2, SRC, CNGB1, HOXD10, BRME1, S100G, ABCB8, CIITA, CYSLTR1, SIRT4, CFAP46, RNF32, FOXJ1, SNAP25, SLC6A7,
PDGFB, PPP1R2C, TAS2R3, AKAP5, NOL10, SLC26A1, BFSP1, SEMA7A, ZNF154, BPY2B, KRTAP1-3, SLC9A3, ZNF585B, OPRM1, GJA5, ASMT, HAVCR1, ADGB, CORT, IRGC, ODAD2, HTR1E, SLC25A14, HCRT, PCDHGA11,
EN2, OR2F1, PHF24, NR2E3, MYH8, AMN, CHRNE, BMP3, MYH13, ANKS1B, FOXB1, GRIK1, GPR22, EVC, GRM7, DYRK1B, TPSG1, KRT31, GPR45, JPH2, BMP10, NLGN3, GPR12, EPHX3, NHERF4,
OR7A17, CCR8, CYP2A13, BSN, TCEANC2, PCDHGA9, PRMT8, KCNJ10, TBX6, KLHL21, NAXE, UCN, SSX5, PMFBP1, MC2R, ITGB3, SLC2A11, ZNF660-ZNF197, SNTG2, GJD2, NPPA, ADAM18, KCNC1, NRXN1, KCNA10,
CATSPER2, ZP2, GRIN2B, ADRA1A, USP27X, FBXO24, BMP15, ADGRE5, GJA8, CCDC82, PLEKHG5, POU4F3, ZNF442, SHH, PNMA3, SCNN1D, PRKCE, PAX4, LY9, GBX2, NPAS3, MROH9, SSX3, KCNJ9, NEU2,
KCNK7, TCAP, ADM2, GNAT1, IL36R, C2CD2L, GNAT2, CHRNB1, ACTL7B, MLNR, CDKL5, BTNL2, AJAP1, NCR1, MYO3A, CCDC40, GALR3, COL4A3, PAPOLB, HRH4, GNRHR, CLDN9, S1PR2, HS3ST3B1, OXCT1,
PLA2G2E, CPLANE2, ERN1, FRRS1L, SCIN, CLDN14, LRRC3, COL4A4, MC5R, TUBAL3, SLC9A2, ZFP2, EFR3B, AVPR2, CCDC9, VPS28, TAS2R8, DOK3, NRL, SLC8A2, LGALS13, AMHR2, SVIL, SAMD4B, NDUFAF5,
ALOX12B, FAM110D, TRIM49B, LHX5, NRG2, TAB1, SLITRK2, TNFRSF13B, SYNGR4, ABCB9, HTR4, TDRKH, OR10H2, KIAA0319, ATP1B4, IL1A, PSG11, NKAIN1, MTMR10, IL3, NR6A1, NYX, GRM5, ANKRD34C, MAPK11,
GP5, TAS2R16, SIGLEC6, NDST3, HSFX2, PGK2, PITPNM3, ASIC3, GALR1, NEUROD4, FBXO40, FAABTP, LRIT1, OR1D4, ZNF639, CRB1, CCDC144A, MYOZ1, RIC3, CCKAR, OR1F1, MYF6, TNFSF11, TRPM2, MGAM2,
ZBTB7B, ZFR2, TLL2, AMELX, THNSL1, DLGAP1, RAX, B4GALNT1, POU6F1, KHDRBS2, ZNF221, SPACA1, RASGRF1, DRD3, SLC25A30, OMP, SLC5A2, KCNIP2, ZNF234, NEUROD6, FBXW10B, FRAS1, TEX28, HOXC4, MAGEB1,
EPHA3, PCDH11X, CHD6, PPP1R3A, CFAP68, ATOH1, TMEM59L, ARVCF, CAMK2A, MEF2C, RAB21, PPP1R37, ACTN3, IRF5, DAGLA, CASP5, C5AR2, TMEM151B, MOGAT3, EXOC6B, NT5M, GEMIN7, GLP2R, NOCT, HTR7,
ZNHIT2, IFNA5, CNNM4, SOX14, EVX1, DNAI4, PAX3, PCDHA10, PGLYRP4, EDA, FABP2, POU3F4, SLC22A14, CACNB4, CAPN11, ALOXE3, TP73, PLA2R1, TAS2R13, GPR135, ZNF507, TRPC4, CSRP3, SPATA6L, IL18BP,
GRIK3, SLC8A1, TET3, PLAAT2, AANAT, ATF7, MAGEC3, PRAMEF10, ABCC9, PAX1, CNTLN, ZNF407, SYN1, PREX2, RRH, GABRA6, FRMPD4, CDH15, GALNT8, NIPSNAP3B, AQP2, UNC5B, RFPL1, IMPG1, MYOZ2,
ATF7IP, RPA4, ZNF471, POU3F1, TNR, LHB, OR2W1, NANOS2, RYR1, PLP2, KIF24, PTP4A3, KCNJ13, SPATA31C1, PCDH1, SHANK1, KRT35, CNTNAP3B, SLC5A7, PORCN, TNFSF18, DET1, DBF4B, RAVER2, MYBPH,
ZNF821, PHKG1, CACNB1, MYL11, PTGER1, SCN1B, SEMA3D, CACNA1B, PHYHIP, ZNF80, THSD4, CASP10, FAM135A, SCN10A, FSCN2, HOXD3, PARD6B, KIAA0408, SPATA31A3, TRPC5, DOT1L, SCN4A, FKRP, KRT34, HOXA2,
PLA2G2F, GRM1, EMC10, SLC5A12, GJB4, CRYBB3, MAGEB4, ADGRE3, ZNF440, P2RY2, ABCC5, APOL5, SDK2, DSCAM, PDE6C, CYTH3, DNAI2, GUCY2F, LOC124900193, CACNG3, GFRA2, ATP12A, GRHL2, SPATA17, ARHGAP44,
DCAF13, OR2H2, ACTL7A, SLC9A5, PCDHGA8, COL14A1, OR2H1, FAM76A, EFHC2, CFAP43, LSR, ARHGAP24, RYR2, DNAAF8, ACAD10, OR1E1, SLC22A13, ATP1A3, PPEF2, KRT33A, LGSN, GPR31, DRD5, NEUROG2, ADCYAP1R1,
SPAM1, SLC7A4, POU2F2, CAMK2B, SLC22A8, OR2S2, SCAI, ANKMY1, TRAF4, PAX2, PHEX, TRDN, GHRHR, VHL, P2RX3, ADAM28, ST8SIA5, DGKB, EPHB1, MLLT11, PRICKLE3, DCAF4, MAGEC2, PCDHA9, LILRA1,
ADTRP, SLC6A11, TNP2, PDE1C, HRC, PAPOLG, RTL10, SULT1B1, CHRM5, RDH8, GPR176, ABCG4, CRTC1, TTC22, DNAH9, PHC3, CCNE2, GHSR, ANKRD40CL, VSX1, MMP17, CD244, MMP25, PPP1R13B, GSTM5,
MTHFR, KCNV2, FGF12, NPR1, DNAAF1, ACTL6B, TMEM212, DCC, CLDN8, SOX30, GCM2, TNNT3, PRDM16, SCN1A, CDK20, ADAMTS7, KCNG1, LFNG, EDN3, ELSPBP1, DLGAP2, USH2A, HNF1B, NXPH4, SLC1A6

Decreased expression (1000):
STUB1, DFFA, ITGAE, DPH2, MRPS16, TIMM9, SLC7A5, C2CD5, NISCH, LAP3, PIK3R4, BDH1, RPN1, KHDC4, AGL, POLR2I, DCK, TWF2, CPSF4, STX4, BLMH, ERO1A, DUSP6, LYRM1, TOMM70,
TOMM34, DDX23, ENOPH1, NLRP2B, DERA, SEC61G, STK25, PSRC1, SNX6, PECR, TM9SF2, TCEA2, CDKN1B, WDR82, PGAM4, TRIM13, ALDOC, UBE2C, SYNGAP1, S100A4, TRAPPC4, B4GAT1, CGRRF1, FHL2, ACOT9,
EXOSC8, TBPL1, CMC2, SEC61A1, SS18L2, CDK7, LSM6, PBX3, UGDH, DNAJA3, SLC67A1, CIRBP, HSPA5, TM9SF3, TOPBP1, CRYZ, SF3A3, GTPBP8, SLC9B2, TGDS, TRAPPC3, ANAPC10, PAFAH1B3, POMP, HAT1,
FBXO7, BRD7, PCNA, ALOX5AP, SUCO, PARP1, HYOU1, MTFR1, COPG1, PCID2, DUSP14, ATMIN, MELK, PSMD3, SEC24B, ABL1, GFUS, NAP1L4, PARP2, GCH1, CKS1B, PPIE, UAP1, KRT23, CCNH,
ABCF3, CALM3, ETFB, PLOD1, CEBPB, MZT2A, TUBG1, ZFAND1, VPS4A, PCNP, HSPE1, POGK, PSMF1, LRPAP1, RPL36AL, TBC1D4, GNA11, EIF3CL, UBA2, DECR1, JMJD6, DNTTIP2, FANCG, LYZ, DSG2,
NUP54, CCDC86, PLEKHJ1, ACBD3, FDFT1, RFNG, KEAP1, CASC3, RNMT, TSPAN6, SLC25A46, BST2, SEC24C, APOC1, TCEAL4, PAM16, VAT1, GOLT1B, GOLGA7, GID8, FABP5, GDF15, NGRN, PYROXD1, GTF2A2,
ATP6V0B, SESN1, SPRY2, WIPF2, BUB1B, RBPJ, MEA1, LBR, NOLC1, SACM1L, TCFL5, RECQL, ARCN1, ABCE1, TNIP1, ATOX1, SEH1L, CNOT7, NUP155, CREG1, TBC1D31, SUZ12, SMC3, TIMM22, PPIP5K2,
ST13, MTX1, STOML2, SLC39A14, SAP30BP, TNPO1, TNFRSF21, CCT6A, CYB5R3, EIF4G1, RNPS1, TRIP10, WAPL, CDCA8, UQCR10, BFAR, GFPT1, HS2ST1, VTA1, NELFB, MRPL4, PEX19, EIF3B, PLK1, STAU1,
SMARCA5, ATG101, PUF60, DRAP1, PEBP1, CCDC90B, RNF114, TRIB1, PELO, UBL5, IL4R, FUBP3, FNBP1L, EMC2, SEC16A, NUP93, RAB7A, TSPAN4, P4HA1, CHEK1, TIMM13, TMED7, ST6GALNAC2, FOSL1, CX3CL1,
CCT5, RMDN3, TAF11, B4GALT5, RBM7, CDC16, BNIP3L, EPB41L2, AZGP1, MNAT1, CCT3, NIT1, PROS1, UTP3, CDV3, IPO5, PSMG1, TPD52L2, ANXA7, MKNK1, PDXDC1, MMS19, CEBPA, C1QB, ACYP1,
THAP11, RGPD2, CEBPG, KLHDC2, ATP1B1, PEPD, NCK2, NT5DC2, ERC2, TBCA, PNPO, NUDT21, UBA6, HAUS3, KIZ, MVP, MYDGF, GET1, PHKB, TYROBP, UFL1, CUTA, LAMTOR2, NOP10, RIC8A,
IER3, SRPRB, NTAN1, PTTG1, MCFD2, SUMF2, YTHDC1, USP6NL, PCM1, BLOC1S1, RLF, THOC7, AK4, PTPRM, CSE1L, ABCB6, C1QA, SMIM40, SMCO4, NDUFAF4, CDR2, TUBA4A, GABPB1, RAN, MYL9,
RTRAF, CKLF-CMTM1, GLUL, CCDC59, SNRPF, ADO, RPS6KA1, MTHFD1, RRN3, EPS8L2, STX16, ICE1, DUS1L, ELOVL6, ELOVL1, POLR3D, ENY2, DIABLO, STIP1, PLOD3, DCP1A, INSIG2, LOC127933115, PYGB, NUCKS1,
IFRD2, BTBD3, LUC7L2, ADI1, NDUFC1, CDK2AP2, EIF4H, ZDHHC4, G3BP2, SDC2, SF3B2, CIB1, MRPL40, ECD, FCER1G, TDP2, EEF1AKMT3, FBXL12, SUCLA2, DYNC1I2, HSPD1, UPP1, PSMB2, PDZD2, CTSH,
MANBA, CETN3, SOX9, P4HB, YIF1A, HIF1A, COX7C, NPLOC4, NDRG1, PGRMC2, RIOK2, NENF, LOC107986346, RPL36, PIGG, IDH1, NUP62, GNL3, FTH1, YKT6, ARL6IP1, DYNLRB1, PMM2, TMED5, SCAND1,
CHUK, PTS, MSMO1, PARN, BLVRA, CREB3L4, IMPA1, CHD1, GTF2E2, CSNK2A2, IST1, DBF4, AXIN1, DCTN5, POLR2G, KIAA0930, MZT2B, DEXI, TOMM6, MED24, XRCC6, CGGBP1, GPX4, COPZ1, TMED10,
CLN5, CALU, PSMB10, KDELR2, EXOC5, PSMD2, SAE1, MAP2K1, FAT1, WARS1, SSB, HMGCS1, CDC73, KIF2A, ID2, DDTL, SRPK1, BCL2L2, CHMP4B, ACLY, ESF1, HSPH1, SNRPD3, LAMTOR5, SLC35A1,
RABGGTB, VEGFA, ENTPD6, RNF38, HSD17B10, S100A8, MYCBP2, C4BPB, UQCR11, TPR, GAR1, PNN, SHMT2, BAX, PUM3, GTPBP3, SNX5, SENP6, WASHC5, SCCPDH, PON3, RAB27A, CXADR, PLS3, SCPEP1,
LY96, PPIH, NIPSNAP1, CHMP2B, ZCCHC2, USO1, SCRIB, DDX27, AP3D1, PPWD1, LUC7L, SMURF2, VTI1B, VOPP1, SPCS1, PDS5A, CBX1, CCDC6, MAP3K4, DEK, DYNLL1, CDA, ASCC3, RPA3, DKK1,
TAF9, PA2G4, APH1A, DNAJC2, COA3, GRPEL1, COG7, KDM5B, ALDH9A1, APOH, UBE2V2, SPAG16, SNRPC, RRAGA, NOL11, ARF4, HNRNPAB, RAB11FIP2, LAPTM4A, PFDN2, WDR1, FAH, ELMO2, MAN2A1, EDF1,
GBE1, C5, FAIM, PFKP, SLBP, S100A9, ZNF706, NCKIPSD, TKT, AKT1, ESYT1, SMARCD2, SRFBP1, BCAT1, PPID, ITGB5, LOC124905557, HNRNPC, NUP107, SNRPA, MGLL, LDHD, DHCR24, METTL9, GUK1,
SLC2A1, COPB1, GOLGA4, PJA2, HNRNPH3, USP14, ELAVL1, SUPT16H, OXSR1, ACTMAP, H3-3B, SEZ6L2, SAV1, APEH, NSUN5, TFPT, TMEM258, EIF4B, CNDP2, POLR2H, NEFH, EIF3G, MED28, FGG, UBE2K,
PTPRC, SNF8, MICAL1, MYH10, HMOX1, UBE2L6, MTCH1, DBR1, ZFR, BNC2, LOC102724594, CDK18, F3, SARAF, EMC8, BET1, RAB5IF, KPNA3, SLC25A32, GNAI2, LETMD1, USP1, XPO4, DHX40, SUCLG2,
SAMM50, MAGOHB, COX15, CAMLG, FGR, VLDLR, MRPS17, SF3A1, STX3, AGFG1, AKR1A1, U2SURP, MYH9, MPHOSPH6, EIF4A2, SNX15, TRAPPC6A, IFRD1, TMSB10, GLT8D1, ANAPC1, PLIN2, CEBPZ, UBA3, ANG,
DHX15, GMFB, RPS19, LSM3, RETSAT, MYBL2, GAA, LARP4, OBI1, TMEM248, GORASP2, YARS1, ARPC1B, MTR, COX7A2, TMEM45A, TAGLN, ADM, STAM, CDK5RAP3, ITGAM, OFD1, PNO1, SDHA, PPT1,
LGALS3BP, PSMA7, TMEM39A, CCNJ, FKBP1B, DNAJC3, CANX, APOE, UNC50, FN3KRP, FLOT1, LAMTOR3, RRM1, TUG1, HADH, SEMA3B, MED4, ATP2C1, PSMB6, HDAC2, COA4, SELENOW, SMPD4, PDCD5, RTN3,
GOLGA3, GGA2, NUTF2, SEC24A, TLK2, TCF12, HAMP, HMGXB4, SLIRP, AK6, LAMP1, PTPRF, PLCXD1, ORMDL2, PRPSAP1, QTRT1, PTEN, EIF4E, GCHFR, SARS1, APOB, ARGLU1, STXBP2, COL9A3, BZW1,
PALB2, LONP1, RBBP6, PRPF31, SLC7A11, EIF1B, SLC2A10, UPF1, CAPRIN2, CERK, RTCB, ISOC1, RALA, SNRNP25, COASY, CHMP5, METTL22, TMBIM6, ADAM9, DNAJC7, MGAT4B, SERP1, PSMG2, CTNNBL1, LSM5,
LRRC47, USP39, TMBIM4, PRKAA1, MTMR2, CA9, LSM14A, GRN, MXRA7, MSL1, YIPF3, YES1, PRPF38B, SART1, SKIC8, MTHFD2, NXT1, WFS1, NMT1, PXMP2, IGF2BP2, PRPF6, DUT, AACS, INHBE,
MAPRE1, ARHGEF2, DNAJB2, LSM8, TPST2, XPOT, NDUFB1, FNTA, LSM7, ACSL1, CD3D, UBXN4, DAAM1, NAV2, MAP1LC3B, EXOSC10, CSNK2B, ZNF302, EFCAB14, AHCTF1, RNASE7, UBAP2, RBBP4, TP53BP1, TMEM123,
THYN1, DCPS, FAM20B, PAICS, UQCRQ, WDR45B, EPHB4, AGPS, TENT4A, ABHD4, BLVRB, PPP2R5A, RNPEP, COPS4, MRC1, SLC30A9, CTSA, TRIAP1, EIF2S2, TIMP2, CTNNB1, GABARAPL2, GNG5, RPS12, PSMD12,
ALDH1A1, MTMR4, RBCK1, RPIA, TGFBR1, COG4, TMEM11, HMGN3, IL32, RANBP2, SDHD, CD81, RABAC1, RPL14, CNIH1, ATIC, TTLL12, RNF10, CPNE3, SAMSN1, NDUFAF3, EZH2, KLF4, PSMA3, KCNN2,
CNPY2, EIF2AK3, METTL13, KRT10, BCKDK, CIAO2B, INPP1, KANSL2, SLC5A6, PLEKHA5, HERC5, HSP90B1, MYC, PPA1, DBI, KIF22, SAP18, SDCBP, SSR2, RWDD3, TP53, MFHAS1, PTPN6, APMAP, UCHL3,
EIF4EBP1, EIF3J, LINC02762, SPRY1, CUL4A, MRPS27, RLIG1, COPS7B, ATP7B, USP8, PCBD1, CDPF1, PMM1, GOT2, STMN1, RIOX1, GUSB, ZNHIT6, TEX2, GOLGA8N, KCTD9, SLC2A6, MRPS7, RBM15B, RAD21,
CLPP, KIFC1, RBM42, CD46, NAE1, GSDME, GCC2, DHRS11, NPM3, CD38, HAX1, SEC63, MSL2, CENPB, DHX30, TRIM39-RPP21, IER5, PRR13, GAS2, PSMD13, GPS2, NCK1, NFE2L2, NOL7, FANCE,
ATP5MC1, PBX1, UBR7, SERPINA1, PLAAT3, RFC4, APLP2, FBP1, ARMCX6, DNAJC5, NUDT15, FBXW4, ATP5IF1, TSR2, SLC30A5, H2AZ1, AIMP1, INTS6, NDUFS4, PANK2, GRB7, EI24, RSU1, SSH3, TMEM208,
SLC25A20, LRRC42, YRDC, MKNK2, C4A, ANXA3, AKAP17A, CAPNS1, HSPA4L, CBFB, CDK2, SKP1, HLA-G, SUPT4H1, PSMC6, INTS3, IPO7, HSPA9, IGFBP1, HDLBP, PHLDA2, RCBTB1, GTF3C3, HSP90AA1, STAMBP,
CYP51A1, FOXO1, TMEM186, PLOD2, GINS2, CDC34, SEC61B, NEK4, ZW10, CD63, SCFD1, MARCKS, NECAP2, TMA7, XPO7, PTDSS1, NSA2, TMSB15B, TFDP1, TCEAL2, RRAGC, MCM4, SEM1, TMEM33, NEDD8,
ZWILCH, PITPNC1, CEP192, ITM2B, DYNC1LI2, ZMIZ1, TRAP1, IQGAP1, GRSF1, MANSC1, MYL12B, S100A6, PDIA4, IBTK, TALDO1, PLBD1, SNRPA1, ASMTL, UROD, GNA13, CDIPT, DHX9, ATM, CENPT, NFS1,
ANXA5, MTO1, PTBP1, NDUFS5, ITGB2, DERL2, MBNL2, NDUFA3, UTP18, HMGCR, PPP1CA, NCAPG2, SRD5A1, MDN1, OSER1, PLSCR4, PGM3, HAUS7, MAEA, KLHL2, YTHDF1, ASAH1, XPO6, NSG1, DPM3
